Knockout targeted cas crispr rv, PMC5890396 (Table1)
Homo sapiens, Enrichr library Table Mining of CRISPR Studies

Study: PMC5890396
Set type: hits from tables of published CRISPR screens

Genes (10):
- SEC61G (SEC61 translocon subunit gamma)
- NAT9 (N-acetyltransferase 9)
- COQ9 (coenzyme Q9)
- EP300 (EP300 lysine acetyltransferase)
- CCNP (cyclin P)
- GCGR (glucagon receptor)
- NEU2 (neuraminidase 2)
- ZNF205 (zinc finger protein 205)
- SVOPL (SVOP like)
- RAD51AP1 (RAD51 associated protein 1)
